TMEM81
Homo sapiens, CM4AI KOLF21J CRISPRi Gene Perturbation Atlas, Harmonizome

Up-regulated genes (228):
SAMD15 FOXE1 SEMA3E ASPA SCNN1G CIMIP3 CPZ LRRN4 C9orf152 CATIP MED10 DRD5 CXCR6 ZNF436 EDN1 P2RY2 LOC124906010 MTMR11 PPCS GBX2 MOG TMED6 POFUT4 OLIG1 RGS4
NDUFS3 PPP2R5D SMCP AKAP14 GOLGA6B CIMIP4 RBM23 CATSPERZ DMRTB1 CCN5 EPGN CHI3L1 SERPINB10 NUDT21 TREX2 PVRIG MAPRE3 LRRN1 CDKN2C B3GALT9 UBL4A GHRHR ADGRF5 EXOSC8 WNT8B
CYTH4 C3AR1 DNAJC22 MAP3K7CL ABRA ASB9 RFX6 RAB6B GAD1 NPY2R ASB14 GLI3 APOF ZNF83 GOLGA8K RIPK2 GPR4 CYP26C1 SLC41A3 ARMH2 HAL CCDC152 MSC SPINT2 TEX38
ELP3 NPBWR1 PIGP OR2AT4 KLK7 RPL32 CST5 AGTR1 NTN5 HMG20B GPAT2 FETUB PPP1R10 KCNH2 CCDC190 LMAN1 ABITRAM PAX9 KCNJ11 TOB1 DCST1 RNF20 HAO2 CATSPERD COXFA4L2
MUC22 ADTRP TOR3A PNPLA6 WFDC8 DEDD2 MYEOV IDO2 RSPH4A SPEM1 OLAH TEX19 OR2T8 RNASE7 KCNA7 SPOCK2 CCNI TRPC7 TMEM40 ACTL8 HES7 MYBPHL SHISAL2A SEC22B FSCN2
CHRNA2 DNAJC13 SERINC4 FAM186A TP53AIP1 RGS10 ASTL CDHR1 CETP LILRA2 LILRB3 TAS2R5 BPIFC ADAP1 GDF10 TRIM60 FUT3 DDX4 CELA2A PABPC1L LOC124903372 POF1B DNAH12 ANO9 SLC5A8
OR52N4 FAM90A1 EPCIP ZBTB8B H3C13 LRRC72 CEACAM8 TSNAXIP1 TCEA3 OR6B1 ZNF454 LGSN PTGFR NPFFR1 ANKS4B KTI12 BNC1 SOAT2 ZNF547 XAF1 TMCO5A EXOC3L4 GDF7 SYNGR4 RPEL1
CEP290 OR4D2 NACA2 KLLN CDK1 LOC124906892 ATP6V1G2 SCNN1B SKIDA1 PAAF1 FAIM2 TNFRSF18 TACR2 KRT17 CA5A CCND3 LY6G6D UTP15 PLK4 FBXW12 MGAT4D GOLGA2 TMEM156 DNAAF19 TAS2R1
KLK12 CALML5 FGF4 TPPP KLK8 SCGN NECTIN4 PPM1G M1AP MAGEA2B CNTNAP4 RPL29 ANKRD34A FIGLA KCNN4 SLC31A1 OR5H14 NEURL3 EXOC1L FAM219A NYAP2 CYP2J2 ROBO2 LRRD1 DGUOK
SPATA31H1 OTP CTRL
